# LJP007 MCF7 24H-A66-0.37

Organism: Homo sapiens
Source: Enrichr library LINCS L1000 Chem Pert
Set type: genes differentially expressed after treatment with a drug or compound
Resource: https://clue.io/

Up-regulated or higher (48):
ABLIM1 ACTG2 ADCY1 ADD3 ADM ANPEP ARMCX2 BASP1 BEX1 CDH11 CIRBP CXCL14 DCLK1 DDAH1 DST FHL1 G3BP1 GNG11 HOXA10 IGFBP7 IRS2 LGR5 LXN MAFF MARCKS
MME NT5E NVL PIH1D1 PRG2 PTK2 RECK REG1A RGS5 RPL31 SALL1 SCGB1D2 SLC1A1 SLC39A6 SPINK2 SPOCK1 SYNJ2 TBC1D9B THBS1 TIMP3 TNFSF10 TOPBP1 VIM

Down-regulated or lower (26):
- ACSL1 (acyl-CoA synthetase long chain family member 1)
- BACE2 (beta-secretase 2)
- CSGALNACT1 (chondroitin sulfate N-acetylgalactosaminyltransferase 1)
- DHRS2 (dehydrogenase/reductase 2)
- EIF5A (eukaryotic translation initiation factor 5A)
- FKBP5 (FKBP prolyl isomerase 5)
- GABRE (gamma-aminobutyric acid type A receptor subunit epsilon)
- GSE1 (Gse1 coiled-coil protein)
- IGHM (immunoglobulin heavy constant mu)
- IGL (immunoglobulin lambda locus)
- ITM2A (integral membrane protein 2A)
- KIAA0753 (KIAA0753)
- LMO4 (LIM domain only 4)
- MAPKAPK3 (MAPK activated protein kinase 3)
- METRN (meteorin, glial cell differentiation regulator)
- PEG3 (paternally expressed 3)
- PLBD1 (phospholipase B domain containing 1)
- PLK1 (polo like kinase 1)
- PRDX2 (peroxiredoxin 2)
- PTCH1 (patched 1)
- QPRT (quinolinate phosphoribosyltransferase)
- SDC2 (syndecan 2)
- SLPI (secretory leukocyte peptidase inhibitor)
- TARP (TCR gamma alternate reading frame protein)
- TRH (thyrotropin releasing hormone)
- TWIST1 (twist family bHLH transcription factor 1)
